CPC017 MCF7 6H-pp3-10.0
Homo sapiens, Enrichr library LINCS L1000 Chem Pert

Set type: genes differentially expressed after treatment with a drug or compound
Resource: https://clue.io/

Up-regulated or higher (12):
CXCR4, DTX2, EXOSC4, ZNF329, ZNRF4, DKK3, XK, ZP2, MPZL1, ANK2, CCDC30, ITGB1BP1

Down-regulated or lower (8):
C6orf47, ATXN7L1, GM2A, ARL2BP, HCG4, HSPG2, AQP1, CCL11
